Organism: Homo sapiens
Source: Enrichr library L1000 Kinase and GPCR Perturbations
Set type: genes differentially expressed after knockdown, knockout, mutation or overexpression of the named gene
Resource: https://clue.io/

Up-regulated or higher (300):
ABCA1, ACAP1, ACTR1A, ADAMTS7, ADGRF5, ADI1, ADRA1A, ADTRP, AGXT, ALDH3B2, AMBN, ANK2, ANKRD1, AOC4P, AP3B1, APAF1, APCS, ARHGAP17, ARHGAP35, ATG10, ATP1B4, ATP2A2, ATP6V1F, AUH, B3GALNT1,
BCO1, BRCC3, BRSK2, C14orf93, C8ORF60, CACNA1S, CAMKV, CASP2, CBLB, CBLL1, CCAR2, CCDC198, CCDC85B, CCN5, CD3G, CD4, CDH12, CDH18, CDH22, CDH5, CDKL5, CDKN2D, CEP131, CEP97, CHRNA2,
CHRNA6, CLEC4M, CNOT1, CNPY4, COQ9, CRACDL, CREB3, CTF1, CXXC4, CYP11B2, CYRIB, CYSLTR2, DALRD3, DDX27, DGCR6L, DLG4, DLGAP1, DNAJA2, DPF1, DRD1, DTWD1, DUS2, DYRK3, EEF1E1, EFR3B,
EPO, ESRRB, EXT2, F10, F8, FABP2, FAM124B, FAM32A, FAM76A, FARS2, FBRS, FBXL14, FBXW10B, FGF22, FLT4, FMR1, FRS2, FUT6, GABRG2, GABRR2, GALNS, GBP2, GDNF, GDPD5, GEMIN8,
GFM1, GHSR, GIMAP6, GLP2R, GMNN, GOLGA2, GPR137, GPR161, GPR6, GPR68, GPS2, GRB7, GRIA1, GRIA4, GRIN1, GRM5, GRN, GSK3A, GTF2A1, H2AC18, H3C11, HCK, HECW1, HOXB1, HOXB8,
HOXD12, HPS6, HRH2, IFT54, IL12RB1, IL12RB2, IL25, INSRR, ISG20L2, ITGAL, KATNB1, KCNA10, KCNJ1, KIR2DL2, KLF17P1, KLHL1, KRT35, LDLRAD4, LGALS9, LGI2, LILRB5, LINC00474, LIPA, LOC100506571, LOC145678,
LRIT1, LRP3, LRRC75B, LTB4R, MADCAM1, MAG, MAGEB4, MCCC2, MED20, METAP2, MIA2, MIF, MMP25, MRPL34, MSL1, MT4, MTX2, MYF5, MYO1F, NADK, NCF1C, NDUFA8, NEUROD4, NFYB, NME5,
NRDE2, NSG1, OGA, OLFML1, OR5I1, OR7A5, OR7C1, PACC1, PARD6A, PCDHGA9, PCDHGB6, PDC, PDCL, PHYHIP, PKD2L2, PLA2G12A, PLAC4, PLEKHH3, PLG, PLSCR3, POLG, POLR1F, POLR2J2, POM121L2, PREX2,
PROZ, PSMC2, PSMG2, PTPRS, QARS, RAD52, RAPGEF3, RAPSN, RASSF8, RBM10, RECK, RET, RFXAP, RIBC2, RITA1, RNF144A, RNF38, RORC, RPAP1, RPL7, RSBN1, RTCA, RXRB, S1PR4, S1PR5,
SASH3, SBNO2, SCN11A, SERGEF, SFRP5, SIAH1, SIGLEC5, SLC11A1, SLC17A6, SLC5A12, SLITRK2, SMARCE1, SNAPC3, SNCG, SNRPG, SOS2, SOX1, SPACA1, SPATA31C2, SPC25, SRC, SRSF8, SSTR4, SSTR5, STAB2,
STXBP2, SUN1, SUPT6H, SYTL2, TAAR3P, TAS2R14, TBC1D29P, TCF20, TCTA, THBS3, THOP1, THRA, TMEM212, TOB2, TRAFD1, TRAPPC9, TRGV5, TRIM29, TSHZ2, TSPYL4, TTC9, TUB, TUBGCP2, UBQLN3, ULBP1,
UNC119, UPF1, UQCRB, USP49, USP53, UTP6, VNN3P, VWA5A, WARS1, WNT11, XAB2, XRCC4, YME1L1, ZC3H7B, ZDHHC17, ZFHX2, ZIC4, ZNF236, ZNF268, ZNF286A, ZNF37BP, ZNF41, ZNF467, ZNF84, ZSCAN12

Down-regulated or lower (300):
AARS1, ABCB8, ABHD6, ABI2, ACKR2, ADAM18, ADRB3, AFF3, AGL, AGO2, AHCTF1, AHI1, AKAP13, AKIRIN2-AS1, AKTIP, AP2B1, APOBEC3F, APPBP2, ARMH3, ARPP19, ASCL3, ASNS, ATG9A, ATP2C1, ATP8A2,
BBS4, BCL11B, BCL2L13, BCL7B, BCL7C, BCOR, BFSP2, BTBD2, BTN2A3P, CACNA1A, CACTIN, CALU, CAPRIN2, CCK, CD6, CDC42EP2, CDH4, CDK20, CEACAM4, CELA2A, CELF1, CEND1, CHRD, CHRNA10, CHRNE,
CLEC16A, CLIP2, CLUL1, CNNM3, CNTLN, COPS7A, CORO2B, CRY1, CRYBB2P1, CSK, CSRP1, CSTPP1, CTDSPL, CYP2W1, CYTH3, DBN1, DCAF13, DCAF8, DCTN5, DDR1, DEGS1, DGCR5, DHX34, DNAJC10, DNAJC6,
DOC2A, DPY19L4, EDEM2, EEF1AKMT2, EFHD2, EFL1, EIF3F, EIF4EBP2, ELK4, ELOA, EMC1, ETV6, EVA1B, EVX1, FAM106A, FAM120C, FAM174B, FAM186A, FARSA, FBXO22, FBXO40, FEZ2, FGL1, FKRP, FLJ11710,
FNBP4, FOXK2, FTH1P5, FXR2, GCC1, GET3, GFOD1, GFRA3, GMPPA, GNG13, GOLGA4, GOSR2, GPR107, GPR39, GRAMD1B, GSAP, GTPBP1, GTSE1, GUCA1B, GUSB, GZMK, H1-1, H2AC13, HBQ1, HBZ,
HDAC3, HERC4, HMGXB4, HOXD9, HRAS, HS2ST1, HS3ST3B1, HSD17B3, IGH, IGHD, IKZF1, IL22RA1, IL2RB, INPP4A, INPP4B, INPP5J, INTS15, IQCB1, IRF3, IRGC, ITGAE, JUN, KCNAB3, KIAA0319L, KPLCE,
KPNA1, KRT19P2, KRT33B, KTN1, LFNG, LGALS13, LIFR, LIG3, LIMK1, LOC100287483, LOC730227, LOC79999, LRCH1, LRRC23, LTBR, LYPLA2P1, LYZL6, MAGEA10, MAGEH1, MAPK8IP3, MAPKAPK5, MARCHF3, MARK3, MCF2L-AS1, MEAF6,
MEF2A, MGAT5, MGST2, MKKS, MON1B, MOS, MTNR1B, MYCBP, MYL7, N4BP2L2-IT2, NAA35, NECAP2, NGLY1, NOC4L, NPHP4, NPHS2, NR3C1, NRG2, NTN3, NTSR1, NUP50, OFD1, OR1F2P, ORC5, OTUD7B,
OVOL1, P2RX4, PCDHA5, PDE11A, PGK2, PHKG1, PIGN, PIK3R4, PIP5K1C, PIWIL1, PLA2G3, PLEK, PLEKHF2, PLOD3, PLXNA2, PNLIPRP1, POLR2L, PON2, POR, POU5F1B, PPFIA3, PPP2R5B, PPP4R3A, PSMB10, PSMD1,
PSPN, PTDSS2, RAB40A, RASSF7, RBMXL2, RFX2, RHAG, RHD, RIT1, RNF121, RNF32, RPL39, RPS16, RPS23, RPS5, RTN1, RUBCN, SAP130, SCIN, SDHAF1, SEC24A, SERPINB8, SHOX, SLC30A1, SLC30A5,
SLC35E3, SLCO1A2, SLCO1B1, SMAD9, SMG5, SNRNP200, SNX27, SOX30, SPATS2L, SPECC1L, SPOUT1, SSX3, SSX5, STAMBP, STK11, STX12, TCHH, TEX28, TFDP3, TGM1, TIMM22, TM9SF1, TOLLIP, TONSL, TOR3A,
TPM1, TRAF1, TRAF4, TSPO2, TSPY1, TTC19, TTC28, TUBA3C, TUBD1, UBE2L3, USP47, VCAN, VPS13C, VPS13D, WBP11, WNT2B, WWP2, XPO1, XPO4, ZHX3, ZNF227, ZNF408, ZNF419, ZNF442, ZZEF1

Gene set: RXRG knockdown 96h HCC515
